Organism: Homo sapiens
Source: Enrichr library LINCS L1000 Chem Pert
Set type: genes differentially expressed after treatment with a drug or compound
Resource: https://clue.io/

Up-regulated or higher (70):
- ARHGEF6 (Rac/Cdc42 guanine nucleotide exchange factor 6)
- HSPH1 (heat shock protein family H (Hsp110) member 1)
- ENPP1 (ectonucleotide pyrophosphatase/phosphodiesterase 1)
- PLEKHH3 (pleckstrin homology, MyTH4 and FERM domain containing H3)
- COQ8A (coenzyme Q8A)
- COLGALT2 (collagen beta(1-O)galactosyltransferase 2)
- EFNB1 (ephrin B1)
- RPA2 (replication protein A2)
- HSP90B1 (heat shock protein 90 beta family member 1)
- MELK (maternal embryonic leucine zipper kinase)
- FOXC2 (forkhead box C2)
- DICER1 (dicer 1, ribonuclease III)
- ENSA (endosulfine alpha)
- ASRGL1 (asparaginase and isoaspartyl peptidase 1)
- CYP1A2 (cytochrome P450 family 1 subfamily A member 2)
- ATP11B (ATPase phospholipid transporting 11B (putative))
- NUP85 (nucleoporin 85)
- GRID2 (glutamate ionotropic receptor delta type subunit 2)
- NOL3 (nucleolar protein 3)
- CROCC (ciliary rootlet coiled-coil, rootletin)
- MAN2B1 (mannosidase alpha class 2B member 1)
- PRB1 (proline rich protein BstNI subfamily 1)
- AMOT (angiomotin)
- GOSR1 (golgi SNAP receptor complex member 1)
- BSPRY (B-box and SPRY domain containing)
- SCYL3 (SCY1 like pseudokinase 3)
- ASMTL (acetylserotonin O-methyltransferase like)
- COL1A2 (collagen type I alpha 2 chain)
- ZXDB (zinc finger X-linked duplicated B)
- SDHB (succinate dehydrogenase complex iron sulfur subunit B)
- AP2S1 (adaptor related protein complex 2 subunit sigma 1)
- ABCC2 (ATP binding cassette subfamily C member 2)
- EPOR (erythropoietin receptor)
- VCAN (versican)
- CCL25 (C-C motif chemokine ligand 25)
- COL4A3 (collagen type IV alpha 3 chain)
- PKP3 (plakophilin 3)
- COL8A2 (collagen type VIII alpha 2 chain)
- SIRT3 (sirtuin 3)
- RITA1 (RBPJ interacting and tubulin associated 1)
- CWH43 (cell wall biogenesis 43 C-terminal homolog)
- CLCNKB (chloride voltage-gated channel Kb)
- ABHD2 (abhydrolase domain containing 2, acylglycerol lipase)
- JUN (Jun proto-oncogene, AP-1 transcription factor subunit)
- EPN2 (epsin 2)
- MVB12B (multivesicular body subunit 12B)
- GDI2 (GDP dissociation inhibitor 2)
- ZWILCH (zwilch kinetochore protein)
- ZSWIM1 (zinc finger SWIM-type containing 1)
- LHX1 (LIM homeobox 1)
- ASPN (asporin)
- PRKAG2 (protein kinase AMP-activated non-catalytic subunit gamma 2)
- CASP6 (caspase 6)
- RASGRF1 (Ras protein specific guanine nucleotide releasing factor 1)
- HMBS (hydroxymethylbilane synthase)
- CPNE1 (copine 1)
- IGHM (immunoglobulin heavy constant mu)
- ATP8B2 (ATPase phospholipid transporting 8B2)
- NREP (neuronal regeneration related protein)
- PTMA (prothymosin alpha)
- ZSCAN5A (zinc finger and SCAN domain containing 5A)
- COPS7A (COP9 signalosome subunit 7A)
- HLA-DRA (major histocompatibility complex, class II, DR alpha)
- ARHGEF16 (Rho guanine nucleotide exchange factor 16)
- DVL1 (dishevelled segment polarity protein 1)
- ZNF586 (zinc finger protein 586)
- AKR1A1 (aldo-keto reductase family 1 member A1)
- CNTN1 (contactin 1)
- ZWINT (ZW10 interacting kinetochore protein)
- C5 (complement C5)

Down-regulated or lower (51):
ASGR2, ABCD3, ZNF862, ATP9A, ADA, SPEN, P2RY14, EPB41L1, AMDHD2, DKK3, CD47, FNDC4, LDHC, CARMIL1, SLC25A5, ATP6V1D, ZZEF1, NUBP2, SLC35F2, TANC2, SMYD3, BABAM2, SATB1, TMEM97, ATP2B1,
EI24, DPF2, RNMT, BAD, B3GALT1, ZNF83, HGF, CHN2, ZNF821, P2RY2, ENDOU, XBP1, GABBR2, CHD8, NTRK2, FAT1, CD7, TSPAN3, EMC7, AHCYL2, ARID5B, SGCB, ALDH18A1, CAPG, BCLAF1,
GPD2

Gene set: CPC005 A549 6H-geldanamycin-10.0
